TMEM109
Homo sapiens, CM4AI KOLF21J CRISPRi Gene Perturbation Atlas, Harmonizome

Up-regulated genes (219):
FABP9 RRN3 DIPK1A NOB1 SLC38A3 TGFB3 CLIP4 KCNJ15 CEACAM21 FAM9B ATP1A4 CDAN1 CACNA1E SERGEF CDC42BPB TNNI2 MRC1 RNASE9 NXPH2 EHF PBX1 UCP3 KLHDC1 KCNN4 OXGR1
VPS41 KCNU1 TMEM40 ISM2 IGFL3 PTPRQ SIM2 IFI27L2 CNR2 HPX SEMG1 SLC16A11 ELOVL3 GPAT2 MUC17 TBC1D25 SCIN CXCR4 PITX1 ITPR2 CCR4 ATP6V0A4 KCMF1 RNF182 OR1C1
FRY SOSTDC1 SERPINB4 DSG3 PADI3 RASD1 CTXN2 ELOA2 SLC6A3 TGM4 ZNF503 COG6 WFIKKN2 NPFF PLA2G4D NYAP2 DCAF6 GRIA2 FCAR IL6 PGM2 SIGLEC11 PTPRG GRAP2 CCDC86
PECAM1 TRIM62 RBBP9 BMP3 C10orf67 RABGAP1L PCED1A ZDHHC20 TAS2R3 SLC25A14 CAPSL DMBX1 EGR2 KLHDC8A HNF4A ZNF705D MYL11 U2AF1 LETMD1 XKR3 FLI1 SOST ITGB2 ROM1 CD69
FBXO30 OPRL1 CEACAM5 HSD17B13 RUFY4 RSPH1 DNAJB13 C3orf80 BHLHE40 LOX HNRNPH3 PAX7 DMRT1 STING1 CA12 KCNH5 TSPAN8 NUMBL TMSB15C KCNE4 WIPF1 TAS2R20 DEPP1 IL11 SLC36A4
SPMIP9 CXCL16 MYCT1 SLA ACOT4 ANKRD34A MLN CATIP C1QTNF9B MROH5 ACP7 IGFL2 DPEP2 FCN3 NAPSA SCRT2 LBH CIMAP1D KCNK9 RAPGEF4 H4C14 NRIP2 ALLC TRPM1 TPD52
CD3E NLRC3 SDR16C5 CEP85L OR2A7 FGL2 SPC24 TREML1 THTPA PRH2 BCL6B PCDHGA12 BRINP2 GSTA1 OR2AG1 LRRD1 C20orf96 HS3ST6 F2RL2 PCDHA3 CSNK2A3 GPD1 EVI5 CGB7 DCAF4L2
SHE TUBA4B MYOM3 SAXO2 MGAT4D PCDHGB3 CD34 SLC25A33 CISD2 TUT7 SH3RF1 DEPDC4 ERICH6 SLC7A13 PSCA ZNF10 RNASE11 HMX1 DIO3 PRM1 SMIM5 ZNF324 LGALSL FIMP1 LPAR5
ZNF350 PTGER3 PLEK2 PIWIL3 KHDC3L C11orf87 SBF2 TTC36 CABS1 UTS2 PLCB2 PGR NEUROD4 ROBO1 SMG1 ETV3L IL33 KCNH7 PPP1R21
